Set: MGS719 Murine age10wk left ventricle male Emd KO v WT GSE6399
Species: Mus musculus
Database: Enrichr library SysMyo Muscle Gene Sets
Study: GSE6399
Set type: genes differentially expressed in disease samples or models against controls
Resource: http://sys-myo.rhcloud.com/

Up-regulated or higher (7):
- Leo1 (Leo1, Paf1/RNA polymerase II complex component)
- Myoc (myocilin)
- Clmb (calcimembrin)
- Prg4 (proteoglycan 4 (megakaryocyte stimulating factor, articular superficial zone protein))
- Pam (peptidylglycine alpha-amidating monooxygenase)
- Bmal1 (basic helix-loop-helix ARNT like 1)
- Myh7 (myosin, heavy polypeptide 7, cardiac muscle, beta)
